# GPR141

Organism: Homo sapiens
Source: Harmonizome dataset LINCS L1000 CMAP CRISPR Knockout Consensus Signatures
Set type: gene perturbation
Association: gene-gene associations by differential expression of gene A following perturbation of gene B
Measurement: gene expression by L1000 assay

G protein-coupled receptor 141 (NCBI Entrez Gene Database, 353345)

Increased expression (249):
S100A9, S100A8, CXCL8, LCN2, HSPB1, BMP4, RRAGD, BCL2A1, S100A7, PI3, STXBP2, ACKR3, ATF3, CXCL1, HSPA1A, BAMBI, TRIM29, ADIRF, S100A12, CCN2, GREM1, ERAP2, PROM1, C5AR1, EIF2S3,
XPO7, GLUL, F2RL1, AOC1, ADM, CSGALNACT1, MAL, CASP2, LOXL2, IL1RN, SOD2, STAT5B, MT1X, RCAN1, G0S2, OPHN1, CRYAB, DAXX, PITX3, ANXA1, TOB1, AREG, THBS1, TRIM16, MT1E,
EFEMP1, CXCL3, CSRP2, RHCG, MMP12, TIMM22, MAFB, SGCE, CCL20, CSTA, GPRC5A, PDGFRL, TSPO, TNFSF10, CA12, COQ8A, S100P, ICAM2, FPR1, TBC1D4, CRISP3, H2BC5, HTRA1, JUNB, SAT1,
CXCL5, NAB1, KRT15, MORC4, MAP1LC3B, NMRK1, PDZK1IP1, ANXA3, SLC12A2, F3, KLK10, CYBA, ITGA6, KRT13, CRK, PLBD1, PLAU, MYB, COX7A1, H1-0, TNFAIP6, FAIM, DNAJC7, SERPINB5, MLF1,
SPRR3, PAN2, ABLIM1, CD14, CLDN8, AK1, CALB1, CITED2, ASAP2, GLTP, SLC31A2, IFI27, TPBG, SLPI, TCIM, PLS3, KLF4, SSR3, RFC5, HSD11B2, CAPG, MT1F, VAMP8, NUPR1, LY75,
ASS1, CLU, KCNJ15, MAX, TNNT1, CD58, GRAMD2B, PITX1, COG7, PHLDA1, PLAUR, MGP, VCAN, CCNA2, SLC2A10, XIC, FCGR3B, SERPINB1, TLR5, BIK, FABP5, DPEP1, KDELR3, IER3, FTH1,
AKAP12, H2AC6, IFRD1, PADI2, FOXC1, FGF1, SPRR1A, NCF2, MICB, FCN1, KYNU, BHLHE41, TREM1, KCNJ16, TNFAIP2, COCH, CLGN, RSL1D1, ADD3, TMT1A, ZNF721, DUSP1, SELL, SLC25A37, EMP3,
COL10A1, ABHD5, ZBTB10, HNRNPL, LEFTY1, DKK1, RNASET2, BIRC3, EYA2, ROBO1, SMURF2, CAV2, EPHB2, MAB21L2, MDK, FXR1, GPX1, EVI2A, CAPN1, EIF5A, NUTF2, TXLNA, MKNK2, FABP4, SEM1,
HSBP1, GBP2, FZD6, PLSCR4, TMBIM1, KLK11, CHST15, SIRAL2, FGFBP1, MACROD1, GAS1, TCN1, LYZ, HSPA4L, DSG3, TMEM140, FCGR2A, SPRR2B, COMP, ZNF423, NUDT4, GPX2, FGFR4, MED13L, PKIA,
CTTN, GADD45A, ZBTB18, LITAF, PLK2, DLST, CXCL12, NPIPB3, SPRR1B, DECR1, SFN, UBE2B, PDAP1, MYO1C, STOM, PRKAR2B, ARHGEF2, HCK, FGFR3, UCHL1, RIPK2, SLC11A1, CDKAL1, MRPS33

Decreased expression (249):
KDM5D RPS4Y1 EIF1AY BEX1 TCTA SPRED2 GSTT1 BCHE ADO COL4A5 A2M CPB1 DCLK1 DDX3Y COL3A1 SNAP25 DIPK1A HOPX EDNRB SCGB1D2 LDOC1 SCGB2A1 FLRT3 SETBP1 MEIS2
HPGD CD8A MSMB LGR4 PCSK1 TXNDC9 ENPP2 PAFAH1B1 SFTPA2 IRF8 COL4A6 NID1 NDNF OSBPL10 TGFBR3 SRC SFTPB SYBU EGR2 MAN2A1 PGC MEN1 WDR7 CXCL9 SCGB1A1
HOXB2 SEPTIN10 OLFM1 RTN1 NTS CCL19 KCNK3 SFTPC HSD17B2 GRIA2 VEGFA FGFR1 CHGB NELL2 AKAP7 HS2ST1 REEP1 PRR15L TIMP1 HLA-DPA1 MAGED1 CCND2 YWHAH TMEM158 CPS1
C4BPA SI TENT4A CALCA DSC1 RERE NCAM1 LGALS3BP MMP2 NFASC HYOU1 EXT1 AKAP8 PON3 DPYSL3 MLPH CACNA2D2 KLK5 FCER2 GUSB LPCAT1 QPCT FBXO21 GSTA1 KRT2
PLCXD1 TMEM131 RFTN1 AGT HLA-DQA1 NEFH CXADR HNMT C7 FAM193A PTGER3 KCNN2 LAPTM4B HOXB6 ELAPOR1 SMARCA1 SST SLC47A1 APLP2 FAM3C USP9Y AZGP1 CEMIP2 CELSR1 SPRY4
CHGA AMPH VAMP1 GNLY P2RY14 HPN SUCLG2 MEST PTN SEZ6L2 UGT2A3 SUB1 HCRT AKT1 KCND3 VPREB3 LGALS2 GREB1 LY6E RASL12 CDH1 SFTPD TIMELESS HMGB3 ESR1
NDC80 CNPY3 BRD4 ARNT2 SIRT3 ANKRD10 ADAT1 XYLT1 XCL1 SOX17 PRKCB SMCHD1 CLEC10A CHKB TOP2A RUNX3 FGG ICE1 ITPRID2 KBTBD11 FAM120A IGF1 SLC23A2 ZBED1 CYP2B6
GABBR1 ADGRL2 IL2RB FOXM1 KIF20A TM4SF20 OGFOD3 NECTIN3 B4GALT5 AURKB CARTPT FASN TRIO APOB LMO3 CHD1L GPR18 TUBB4B FZD2 PNOC CD1E ILF2 TESK1 TGM2 PI4KA
GAB2 PAX5 ORC1 SYN1 RXRA PHACTR2 ACADVL TRIB3 PLSCR3 NETO2 RET ALDH3A2 KIF5B LIMA1 APOA1 ETV5 MICAL3 SEC16A MAOB PMF1 CHST1 FXYD6 TPH1 KIF1A REC8
GOLM1 SHROOM2 ZNF532 CTSZ SNRPA DNMT1 SLC34A2 TNC PHB2 ENC1 APOC3 IRAK1 GGA1 AKR1B1 POSTN OVGP1 GCG ERBB3 CADM1 KCNMB1 ADGRL3 CD1B THAP12 IL33

Link: https://ncbi.nlm.nih.gov/gene/353345
